Organism: Homo sapiens
Source: Harmonizome dataset Carcinogenome Chemical Perturbation Carcinogenicity Signatures
Set type: small molecule perturbation
Association: gene-small molecule perturbation associations by differential expression of gene following small molecule perturbation
Measurement: gene expression by L1000 assay

Increased expression (137):
ABHD4, KCTD5, SNAP25, RPL39L, CHAC1, CHEK1, SNX11, WIF1, TIMM22, KIT, UGDH, MTNAP1, COMP, DAD1, MMP1, ORC3, RIC3, PTPN7, CENPQ, WDR76, GDAP1, PSMD2, LOC128966622, PMCH, ATP1A3,
SCG3, UBR7, ACAA1, SYP, ARHGAP11A, LOC102724560, FOXO3, SLC25A13, L2HGDH, NVL, SRP14, BPHL, ACTL6A, SLC35A3, CYBC1, FNDC3B, TNFRSF11A, PCSK1, IL33R, IL26, NAV2, AP3B2, SLC5A4, CCL1, SBSPON,
RNF13, RGS7, FAM117A, GABRG2, PRTN3, MTERF4, EFCAB6, VSIG2, TEDC2, MAP1LC3C, PROZ, GRB7, POLE2, ADAM23, ETAA1, AOC2, IL9, NGRN, KNTC1, MYEF2, DENND4A, INHBE, RPUSD2, TAC1, CACNA2D1,
UBE2J1, GINS4, LGI2, NFKBIE, SEZ6L2, CCN5, ARR3, DKK4, BFSP2, PRDM13, AIFM2, KIF18A, CENPX, TUBGCP5, FANCG, NSG2, HGS, ADCYAP1, SIRT6, EIF5A2, DFFA, H2BC3, ITGA2, BYSL, NTF3,
ZNF227, PTPRN, RAD51, PARPBP, RFNG, PPM1E, HOXA7, CLDN14, THAP9, RTN2, DMAP1, MANEA, SCG2, DPYSL3, SHOX2, H2BC15, LIN28A, GCAT, DSCC1, METTL16, SLC35G2, CEP97, SLC25A16, BMP6, SUV39H2,
CEP152, HAUS6, RPAIN, KIR3DL3, CD160, PAX6, PVALB, SCAMP5, CXADR, OIP5, TMEM156, ADCYAP1R1

Decreased expression (96):
- MSMO1 (methylsterol monooxygenase 1)
- COG7 (component of oligomeric golgi complex 7)
- DHRS7 (dehydrogenase/reductase 7)
- GDF15 (growth differentiation factor 15)
- TIMM9 (translocase of inner mitochondrial membrane 9)
- BID (BH3 interacting domain death agonist)
- PYGL (glycogen phosphorylase L)
- CCNB1 (cyclin B1)
- ALDOC (aldolase, fructose-bisphosphate C)
- CTNND1 (catenin delta 1)
- NISCH (nischarin)
- CD81 (CD81 molecule)
- TIMP1 (TIMP metallopeptidase inhibitor 1)
- HMGCS1 (3-hydroxy-3-methylglutaryl-CoA synthase 1)
- RGS2 (regulator of G protein signaling 2)
- R3HDM2 (R3H domain containing 2)
- VPS28 (VPS28 subunit of ESCRT-I)
- SH3D19 (SH3 domain containing 19)
- ACTR10 (actin related protein 10)
- EIF4EBP3 (eukaryotic translation initiation factor 4E binding protein 3)
- MTERF3 (mitochondrial transcription termination factor 3)
- DSE (dermatan sulfate epimerase)
- HOMER1 (homer scaffold protein 1)
- ZFYVE16 (zinc finger FYVE-type containing 16)
- INSIG1 (insulin induced gene 1)
- ADRB2 (adrenoceptor beta 2)
- ZDHHC7 (zDHHC palmitoyltransferase 7)
- DENND5A (DENN domain containing 5A)
- CNIH1 (cornichon family member 1)
- FOXJ3 (forkhead box J3)
- NSA2 (NSA2 ribosome biogenesis factor)
- FUCA1 (alpha-L-fucosidase 1)
- TEX264 (testis expressed 264, ER-phagy receptor)
- TM9SF2 (transmembrane 9 superfamily member 2)
- DTX4 (deltex E3 ubiquitin ligase 4)
- IRS2 (insulin receptor substrate 2)
- ANXA2 (annexin A2)
- CIAPIN1 (cytokine induced apoptosis inhibitor 1)
- BBOF1 (basal body orientation factor 1)
- RAB5B (RAB5B, member RAS oncogene family)
- ASAH1 (N-acylsphingosine amidohydrolase 1)
- TMEM50A (transmembrane protein 50A)
- TSPAN14 (tetraspanin 14)
- RPL26L1 (ribosomal protein L26 like 1)
- HSD17B11 (hydroxysteroid 17-beta dehydrogenase 11)
- OXCT1 (3-oxoacid CoA-transferase 1)
- SLC2A6 (solute carrier family 2 member 6)
- PCDHB16 (protocadherin beta 16)
- ALDH7A1 (aldehyde dehydrogenase 7 family member A1)
- RBMX (RNA binding motif protein X-linked)
- ZNF629 (zinc finger protein 629)
- SSRP1 (structure specific recognition protein 1)
- DHCR7 (7-dehydrocholesterol reductase)
- LZTFL1 (leucine zipper transcription factor like 1)
- NYNRIN (NYN domain and retroviral integrase containing)
- HMGCR (3-hydroxy-3-methylglutaryl-CoA reductase)
- LGALS3BP (galectin 3 binding protein)
- SGPL1 (sphingosine-1-phosphate lyase 1)
- LDHD (lactate dehydrogenase D)
- CEPT1 (choline/ethanolamine phosphotransferase 1)
- LIPT1 (lipoyltransferase 1)
- HERC6 (HECT and RLD domain containing E3 ubiquitin protein ligase family member 6)
- TSPAN31 (tetraspanin 31)
- PIK3C2B (phosphatidylinositol-4-phosphate 3-kinase catalytic subunit type 2 beta)
- ARID4B (AT-rich interaction domain 4B)
- NSDHL (NAD(P) dependent 3-beta-hydroxysteroid dehydrogenase NSDHL)
- UBFD1 (ubiquitin family domain containing 1)
- HCK (HCK proto-oncogene, Src family tyrosine kinase)
- CDKN3 (cyclin dependent kinase inhibitor 3)
- SMARCD3 (SWI/SNF related BAF chromatin remodeling complex subunit D3)
- CHD3 (chromodomain helicase DNA binding protein 3)
- CLK4 (CDC like kinase 4)
- WDR37 (WD repeat domain 37)
- ATG9A (autophagy related 9A)
- BAZ2B (bromodomain adjacent to zinc finger domain 2B)
- CBR3 (carbonyl reductase 3)
- TRPC4AP (transient receptor potential cation channel subfamily C member 4 associated protein)
- RETREG3 (reticulophagy regulator family member 3)
- NTM (neurotrimin)
- PRCP (prolylcarboxypeptidase)
- OXSR1 (oxidative stress responsive kinase 1)
- UNC119B (unc-119 lipid binding chaperone B)
- FOXO4 (forkhead box O4)
- ERCC5 (ERCC excision repair 5, endonuclease)
- NPC2 (NPC intracellular cholesterol transporter 2)
- NUP133 (nucleoporin 133)
- WDR6 (WD repeat domain 6)
- CCNG1 (cyclin G1)
- CLEC7A (C-type lectin domain containing 7A)
- FBXW4 (F-box and WD repeat domain containing 4)
- SYNE2 (spectrin repeat containing nuclear envelope protein 2)
- S100P (S100 calcium binding protein P)
- EIF3I (eukaryotic translation initiation factor 3 subunit I)
- ADGRE2 (adhesion G protein-coupled receptor E2)
- PTDSS1 (phosphatidylserine synthase 1)
- CHPT1 (choline phosphotransferase 1)

Gene set: CRCGN015_MCF10A.WT.HP_24H:D19
coumophos 97.26 um perturbation at 24 h in MCF10A.WT.HP (Carcinogenome)
